Set: AE-36-TF52_0.01uM
Species: Homo sapiens
Database: Harmonizome dataset NIBR DRUG-seq U2OS MoA Box Gene Expression Profiles
Description: Dose=0.01uM, 3-(2,7-Dimethoxyacridin-9-ylthio)propan-1-amine, Serine/Threonine Kinase Haspin (Gsg2) Inhibitors;Dual-Specificity Tyrosine-(Y)-Phosphorylation Regulated Kinase 2 (DYRK2) Inhibitors targeting DYRK3, DYRK2, HASPIN (Novartis, 53390843)
Link: https://pubchem.ncbi.nlm.nih.gov/compound/53390843
Set type: drug perturbation
Association: gene-drug perturbation associations by differential expression of gene following drug perturbation
Measurement: gene expression by RNA-seq

Increased expression (4):
- LGALS1 (galectin 1)
- FAU (FAU ubiquitin like and ribosomal protein S30 fusion)
- BCO1 (beta-carotene oxygenase 1)
- MYL2 (myosin light chain 2)

Decreased expression (12):
WBP2, KIAA2013, MAGED1, UNC119, PPT2, DHRS2, CLU, CYB561A3, DKC1, L1CAM, TACR1, PIGBOS1
